Organism: Homo sapiens
Source: Enrichr library HDSigDB Human 2021
Set type: gene signatures collected for Huntington's disease research
Resource: https://www.hdinhd.org/

Genes (83):
- HLA-DRB3 (major histocompatibility complex, class II, DR beta 3)
- FUNDC1 (FUN14 domain containing 1)
- MTMR1 (myotubularin related protein 1)
- MORF4L2 (mortality factor 4 like 2)
- CHM (CHM Rab escort protein)
- CNTRL (centriolin)
- RBM46 (RNA binding motif protein 46)
- GSTT1 (glutathione S-transferase theta 1)
- LAMP2 (lysosome associated membrane protein 2)
- PSMD10 (proteasome 26S subunit, non-ATPase 10)
- TRAPPC3 (trafficking protein particle complex subunit 3)
- MBTPS2 (membrane bound transcription factor peptidase, site 2)
- CDC42SE2 (CDC42 small effector 2)
- ZNF280D (zinc finger protein 280D)
- USP9Y (ubiquitin specific peptidase 9 Y-linked)
- PSPH (phosphoserine phosphatase)
- PWWP3B (PWWP domain containing 3B)
- NLGN4Y (neuroligin 4 Y-linked)
- EIF1AY (eukaryotic translation initiation factor 1A Y-linked)
- NDUFB11 (NADH:ubiquinone oxidoreductase subunit B11)
- ZNF248 (zinc finger protein 248)
- NLGN4X (neuroligin 4 X-linked)
- KDM5D (lysine demethylase 5D)
- SLC25A14 (solute carrier family 25 member 14)
- USP11 (ubiquitin specific peptidase 11)
- PURA (purine rich element binding protein A)
- AIFM1 (apoptosis inducing factor mitochondria associated 1)
- MRPS33 (mitochondrial ribosomal protein S33)
- ZNF354C (zinc finger protein 354C)
- UBA1 (ubiquitin like modifier activating enzyme 1)
- HELQ (helicase, POLQ like)
- DPP6 (dipeptidyl peptidase like 6)
- MOSPD2 (motile sperm domain containing 2)
- DDX17 (DEAD-box helicase 17)
- NKAP (NFKB activating protein)
- ZNF557 (zinc finger protein 557)
- ENOX2 (ecto-NOX disulfide-thiol exchanger 2)
- RNF213 (ring finger protein 213)
- TMEM97 (transmembrane protein 97)
- ZMYND8 (zinc finger MYND-type containing 8)
- PDHA1 (pyruvate dehydrogenase E1 subunit alpha 1)
- WDR44 (WD repeat domain 44)
- TCEAL1 (transcription elongation factor A like 1)
- HSDL2 (hydroxysteroid dehydrogenase like 2)
- HLA-DRB4 (major histocompatibility complex, class II, DR beta 4)
- HLA-DRB5 (major histocompatibility complex, class II, DR beta 5)
- BIRC8 (baculoviral IAP repeat containing 8)
- PABIR3 (PABIR family member 3)
- XIAP (X-linked inhibitor of apoptosis)
- RBBP7 (RB binding protein 7, chromatin remodeling factor)
- UTY (ubiquitously transcribed tetratricopeptide repeat containing, Y-linked)
- KDM4B (lysine demethylase 4B)
- RPS4X (ribosomal protein S4 X-linked)
- ZBTB39 (zinc finger and BTB domain containing 39)
- CUTALP (cutA divalent cation tolerance like, pseudogene)
- XPNPEP3 (X-prolyl aminopeptidase 3)
- EIF2S3 (eukaryotic translation initiation factor 2 subunit gamma)
- NXPH3 (neurexophilin 3)
- ELP5 (elongator acetyltransferase complex subunit 5)
- EIF2S3B (eukaryotic translation initiation factor 2 subunit gamma B)
- RAP2C (RAP2C, member of RAS oncogene family)
- SEPTIN6 (septin 6)
- C1GALT1C1 (C1GALT1 specific chaperone 1)
- FMNL2 (formin like 2)
- EIF1AX (eukaryotic translation initiation factor 1A X-linked)
- RGMB (repulsive guidance molecule BMP co-receptor b)
- TRAPPC2 (trafficking protein particle complex subunit 2)
- ZNF558 (zinc finger protein 558)
- DCAKD (dephospho-CoA kinase domain containing)
- PRDX4 (peroxiredoxin 4)
- DPF2 (double PHD fingers 2)
- BEX4 (brain expressed X-linked 4)
- MIAT (myocardial infarction associated transcript)
- SCN8A (sodium voltage-gated channel alpha subunit 8)
- DDX3X (DEAD-box helicase 3 X-linked)
- SLITRK4 (SLIT and NTRK like family member 4)
- ITGB1BP1 (integrin subunit beta 1 binding protein 1)
- MCTS1 (MCTS1 re-initiation and release factor)
- HLA-DRB1 (major histocompatibility complex, class II, DR beta 1)
- EP400 (E1A binding protein p400)
- UBE2A (ubiquitin conjugating enzyme E2 A)
- ATP6AP2 (ATPase H+ transporting accessory protein 2)
- DDX3Y (DEAD-box helicase 3 Y-linked)

Set: Expression In SA01 Vs VUB03 NPCs GSE7178
Study: GSE7178
